Modules of co-essential genes from genome-wide CRISPR screens of cancer cell lines (Wainberg and others, 2021)
Organism: Homo sapiens
Each line gives the genes, then the name.

CD3EAP, ERCC2, EXOSC5, GEMIN4, GEMIN6, GEMIN7, HNRNPL, LENG1, PAF1, POLR2I, PSMC4, PSMD8, RBM42, RPS16, RPS19, RUVBL2, SAE1, SNRPD2, SYMPK, TBCB, UBA2, URI1, WDR92 -> Module 1000 (enriched for spliceosomal complex assembly)
BUB3, C1orf109, CDK7, DAD1, DBR1, DPAGT1, FARSB, GEMIN4, GEMIN5, INTS3, SNAPC1, SNAPC2, SNAPC3, SNAPC5, SPATA5L1 -> Module 1001 (enriched for snRNA transcription by RNA polymerase II)
C1orf109, CHCHD4, DHX33, GFER, LETM1, LONP1, PAK1IP1, POP5, PTPMT1, ROMO1, RPP21, SPATA5L1, TAMM41, TIMM10, TRIAP1, TRMT112, WDR18 -> Module 1002 (enriched for mitochondrial intermembrane space)
ALOX5AP, ATF7IP2, GFY, HOXD1, OXCT2, S100A7A -> Module 1003
GID8, MAEA, MEMO1, RANBP10, RANBP9, RMND5A, UBE2H, WDR26, YPEL5 -> Module 1004 (enriched for proteasome-mediated ubiquitin-dependent protein catabolic process)
GIF, KIF21A, OR6C70, TRIM22 -> Module 1005 (enriched for negative regulation of nucleic acid-templated transcription)
GIMAP1, IYD, PLG, PNLDC1, SLC22A2, TCP10L2, TULP4, ULBP1, WNT9A -> Module 1006
CNTFR, GIMAP7, LGALS1, POMT1, RASGRF1, STRBP, TMEM80, WDR34 -> Module 1007
ARHGAP18, ARMC2, C6orf203, C6orf211, CLVS2, ENPP1, ENPP3, FAM26D, HTR1E, IFNGR1, IL22RA2, KIAA1919, METTL24, MOXD1, MTFR2, NKAIN2, OLIG3, OR2A4, PDE7B, PHACTR2, POPDC3, PRSS35, SAMD3, SCML4, SLC22A16, SLC35F1, SOGA3, STX11, TAAR6, TCF21, TPD52L1, TRAPPC3L, ULBP1, VNN1, WISP3, ZUFSP -> Module 1008
ABHD10, ALDH1L1, ARHGAP31, C3orf27, CCDC37, CCDC80, CD200R1, CD96, CHST2, CLDND1, DNAJB8, DZIP3, EFCAB12, ERICH6, FSTL1, GK5, GPR128, HMCES, IFT57, IGSF10, IMPG2, KIAA1257, KLF15, KY, MAATS1, MFSD1, MINA, NPHP3, NXPE3, OR5K3, PLCXD2, PPM1L, PTPLB, RHO, ROPN1, SCHIP1, SIDT1, SLC12A8, SLC41A3, SLC9C1, SNX4, TAGLN3, TMPRSS7, TPRA1, TRPC1, TXNRD3NB, UPK1B, UROC1, WDR5B -> Module 1009
BRD4, CCNT1, CCNT2, HEXIM1, LARP7, MEPCE, SLC38A2, SMEK1, ZNF511 -> Module 1010 (enriched for positive regulation of cyclin-dependent protein serine/threonine kinase activity)
ABCB6, ASIC4, C2orf57, CHRND, CRYGB, CXCR2, DNAJB2, ECEL1, FAM134A, FBXO36, GLB1L, GPBAR1, IHH, LANCL1, MARCH4, MOGAT1, MREG, NEU2, OBSL1, PNKD, SLC11A1, TMBIM1, TRAK2, VIL1, WDFY1, WNT10A -> Module 1011 (enriched for response to bacterium)
ANKS1B, CTBP2, GLIS3, GPRIN3, PPP1R18 -> Module 1012 (enriched for ephrin receptor binding)
ARHGAP26, C5orf55, DNAJC18, GLRX, ME3, MST1R -> Module 1013 (enriched for nucleobase-containing small molecule interconversion)
GLT1D1, KCNT2, MTMR2, TRHDE, ZNF112, ZNF334 -> Module 1014 (enriched for aminopeptidase activity)
CD3EAP, CHMP2A, ERCC2, GLTSCR2, GRWD1, LENG1, NUP62, PNKP, POLD1, PRPF31, RPL18, RPS11, RPS19, RPS5, RPS9, RUVBL2, SAE1, SNRNP70, SNRPD2, SYMPK -> Module 1015 (enriched for cytosolic small ribosomal subunit)
CALCRL, CCNYL1, DIRC1, FAM171B, FSIP2, GLYAT, HCRTR1, MC3R, OTOL1 -> Module 1016 (enriched for peptide hormone binding)
DNASE1L2, GLYR1, MPP3, PWWP2A, SETD2, TRAF3IP3, YIPF3 -> Module 1017 (enriched for histone binding)
AHR, AIP, ARNT, GMEB1, GMEB2, KLF6, STIP1, TIPARP -> Module 1018 (enriched for Hsp90 protein binding)
CCNA2, CCNB1, CDC25B, CUL1, DBF4, FBXO5, FOXM1, GMNN, LIN54, SKP2 -> Module 1019 (enriched for positive regulation of G2/M transition of mitotic cell cycle)
GMPPA, LZTS2, POLI, TEX35, TRIM74, TSLP, ZNF611 -> Module 1020
AKNA, CCDC13, GNAQ, OCA2, POU1F1, PRKACG, VGLL3 -> Module 1021 (enriched for blood coagulation)
AIP, CMIP, GNB1, NRBP1, PDE4D, PRKAR1A, RIC8B, STK11 -> Module 1022 (enriched for cAMP binding)
A4GNT, ALDH1L1, ARHGAP31, B4GALT4, BFSP2, C3orf27, CCDC37, CCDC80, CD200R1, CD96, CHRD, CHST13, CHST2, CLDND1, DNAJB8, DVL3, DZIP3, EFCAB12, FAM162A, FSTL1, GNB4, GP9, GPR160, HMCES, IFT122, IFT57, IMPG2, KIAA1257, KLF15, LSAMP, MAATS1, MINA, NPHP3, OR5K3, PLCXD2, RHO, SEMA5B, SIDT1, SLC12A8, SNX4, TAGLN3, TMPRSS7, TPRA1, TXNRD3NB, UPK1B, UROC1, WDR5B, ZPLD1 -> Module 1023 (enriched for negative regulation of epithelial cell proliferation)
GNG11, NLRP10, NXPH1, PON1, TAC1, ZNF804B -> Module 1024 (enriched for high-density lipoprotein particle)
AKT1, AKT2, GNB1, GNB2, GNG5, MAPKAP1, MLST8, MTOR, PDCL, PDPK1, PIK3CA, PIK3CB, RICTOR, WDR59 -> Module 1025 (enriched for activation of protein kinase B activity)
ALG11, BRF1, CRCP, GINS2, NARS, NUDT21, NUTF2, PHF5A, POLR1C, POLR3A, POLR3B, POLR3C, POLR3D, POLR3E, POLR3F, POLR3H, POLR3K, SMU1 -> Module 1026 (enriched for transcription by RNA polymerase III)
ACAP3, AGRN, AGTRAP, ANKRD65, ARHGEF16, C1orf159, C1orf86, CALML6, CCDC28B, CCNL2, CHD5, DCDC2B, DVL1, FAM132A, GABRD, GOLGA3, HES4, HPCA, KLHL17, MIB2, MMP23B, MORN1, PANK4, PARK7, PLEKHG5, PRAMEF7, PRAMEF8, RERE, SAMD11, SCNN1D, SDF4, SMIM1, TMEM240, TMEM52, TNFRSF4, VAMP3 -> Module 1027 (enriched for dendrite cytoplasm)
BATF3, IKZF1, IL6ST, JAK1, LIF, LIFR, PTPN1, PTPN2, SBNO2, SLC39A1, SOCS3, STAT3 -> Module 1028 (enriched for negative regulation of insulin receptor signaling pathway)
C20orf166, C3orf80, CLSTN2, GK5, GOLGB1, LXN, PRR23B, PRR23C, PTPLB -> Module 1029
ADRA1B, ALPK3, GP5, HMP19, KCTD13, LEKR1, MSX2, MXD3 -> Module 1030 (enriched for transcriptional repressor activity, RNA polymerase II transcription regulatory region sequence-specific DNA binding)
BBIP1, CLEC7A, CLOCK, GPAM, LILRA6, N4BP2, RNF24, ZNF732 -> Module 1031
BTF3L4, GPATCH2, MICAL1, RAB24 -> Module 1032 (enriched for monooxygenase activity)
ADRM1, ATM, CCDC6, CDKN1A, CHEK2, GPATCH8, MDM2, MDM4, PPM1D, PPM1G, RPL22, TP53, TP53BP1, USP28, USP7, XPO7 -> Module 1033 (enriched for cellular response to gamma radiation)
ABCG4, ADAMTS15, ADAMTS8, APOA1, C11orf45, CCDC153, CDON, DSCAML1, GLB1L3, HEPACAM, HEPN1, HYLS1, IGSF9B, KCNJ1, MFRP, OR10G9, OR6X1, PANX3, SNX19, SPATA19, THYN1, TMEM136, VSIG2, ZNF202 -> Module 1034 (enriched for cholesterol efflux)
ACSL1, FKTN, GPR1, NR1H2, RNF145 -> Module 1035 (enriched for negative regulation of JNK cascade)
FAM92B, FRK, GPR133, GSE1, NID1, RWDD1, ZFPM1 -> Module 1036
BEAN1, GPR135, LMLN, PARP14, SERAC1, TRAPPC6B, USP45 -> Module 1037
CDA, CLCN6, CLCNKA, ESPN, FAM131C, FAM76A, GPR153, GPR157, LOC391003, LZIC, MMP23B, MTFR1L, NIPAL3, PER3, PLEKHG5, PRAMEF10, PRAMEF12, PRAMEF14, PRAMEF20, PRAMEF6, PRAMEF7, PRAMEF8, TMEM82, TNFRSF1B, WNT4 -> Module 1038 (enriched for negative regulation of cell differentiation)
GPR155, ICOS, OCLM, SEMG2, TATDN1, TEX30 -> Module 1039 (enriched for antibacterial humoral response)
